# GTF2H5

Organism: Homo sapiens
Source: CM4AI KOLF21J CRISPRi Gene Perturbation Atlas, Harmonizome

Up-regulated genes (218):
MYO7B, FZD1, LST1, SLC30A2, NKX2-5, BHLHA9, SEMG1, PXN, ARHGAP23, CLEC1B, BDKRB2, CLEC3A, HTR1B, RASA4B, FIRRM, DMBX1, SVOP, NR5A1, KCNJ15, AAMDC, CACNG3, CTSS, THTPA, PRPSAP2, KLF2,
RGR, GLT6D1, VKORC1L1, SPEM1, SLC26A6, CCDC92, RBM24, VSX2, CCIN, NCKAP1L, HK3, SASH3, KCNA1, TSKS, TCF24, OR52E5, CHI3L2, SLC5A7, ARR3, DEFB135, WNT7B, GLYR1, PPP1R14D, CEACAM6, PCDHGA9,
KCNE2, COMP, ZBTB42, OR1L8, GJA9, TAF9B, HEATR9, OR56A3, CDC42EP4, RGS9BP, GCSAML, GPR37L1, OTOS, NTAQ1, G6PC3, GABRA4, PRH2, CCDC9B, GRIN1, SCRT1, TECTB, GLUD2, PLG, FAM237B, FOLR3,
IQCJ, KLF1, SLC2A5, SAMD5, ACVRL1, TSGA13, SERPINA1, KCNB2, PRSS21, ARHGEF25, SPI1, SIM2, SPHK1, ITIH3, TBXA2R, GMPR, ENTPD8, PITX3, GGN, MRPL34, SCN1B, ADGRG1, TLR7, PATZ1, ZNF683,
TEX38, RGMA, ZNF212, ZDHHC12, AQP7, SLC51B, INTS13, NUP50, NIPA2, IL26, VIT, CHRNA9, OPRM1, SHISA8, PBXIP1, MNX1, NUCLEOLIN, LGALS12, FOXS1, F5, SPATA31C2, ALX4, SULT2A1, RUMY3, DMRTC1,
BAZ2B, TBC1D10C, FOXN4, CNGB1, LRRC74B, ABCF1, SPEM3, CRTAM, CCDC87, DLX3, SOX18, NRN1, DYM, SLC10A6, SLC22A25, PCDHGA12, SFRP1, CLCA2, ZAR1, NLRP6, ALDH8A1, LTAP1, PENK, PI15, USP8,
ARL14EPL, NRAP, TAPBPL, SAFB, SLC39A12, FOXA1, LRRC46, FGD3, ZDHHC17, AXDND1, LOC124906010, ZNF365, POTED, GREP1, PEX1, CLEC19A, ZP2, GDF7, PAGE4, GBP3, PDE6C, ZNF585B, ZNF804B, TMPRSS11A, THEMIS,
SPAAR, KIAA1755, TPP1, ST3GAL1, RNF34, RNF13, DKK1, KBTBD2, NAT16, CNTN6, TMEM60, PRAP1, LYZL6, CRKL, CNTF, MRC1, ILKAP, GPBP1, CD6, GOLGA8J, USP19, CABYR, TMEM270, CAPN9, PRSS54,
FTL, ALDH1L1, RORA, NXPE2, NUTM2B, PASD1, LYLDT1, ROBO1, AGAP2, GCM1, ITGBL1, BTBD6, INSYN1, CABP7, SLC6A1, ASB5, ITGA10, TPBGL
